Organism: Homo sapiens
Source: Harmonizome dataset CM4AI KOLF21J CRISPRi Gene Perturbation Atlas
Set type: gene perturbation
Association: gene-gene perturbation associations by differential expression of gene A following perturbation of gene B
Measurement: gene expression by RNA-seq

Increased expression (260):
TWIST1, HPGD, NPPC, EBF2, SPATA25, NDRG1, AANAT, TRIM31, NXPE2, GPRC5D, LGSN, NTRK2, ARHGDIB, GDF6, TLDC2, APOB, PSORS1C1, PLA2G4E, KCNA5, GABRA6, TCL1A, SCN10A, CA1, CPO, RAPSN,
OSGIN1, GSDMA, MPIG6B, MNX1, NLRP3, HTR4, KIF19, WNT11, CHRDL2, ABRA, OR13A1, EDAR, IL36G, PIK3C2G, SPINK14, TRIM67, CLDN2, NXPE4, PCDHB11, NELL1, RPS15, BPIFC, TGM3, LOC390937, CD34,
WFDC13, SPANXB1, AKAP14, DLL4, SCN2B, CLEC5A, PTGER4, TNFRSF4, OR52A5, TXNDC8, CD163, DCAF4L1, PCDHB1, ADH1C, GPR151, HLX, IL2RA, OR51A4, ERAP2, GLYAT, PRDM12, MS4A6E, CHRNA10, SLC22A7, MAS1,
MYL2, HMX3, NTRK1, PRDM16, ADH6, CIART, OR2B6, OR7C1, PDZRN4, DEFA5, GSTA1, SLC4A1, MESP1, ITGA10, SLCO2B1, PTPN22, PROP1, MYH7, KLK12, IMPG2, MGAT4D, CHI3L2, PLCZ1, DNTT, YIPF7,
HAND2, DDIT3, BHLHA15, GJC2, IHO1, C22orf31, TSPAN19, JAML, NKX6-2, CCN6, MOS, DERPC, SQOR, SELP, LSM8, GBP2, MUC17, FOXE1, MUCL1, SAA4, KCNA6, S100B, SHOX2, RASAL3, LRRC43,
C1QTNF1, PCDHGB5, VAX2, KLRF1, APOBEC1, LRIT3, SMYD1, FCN1, SPRN, SAA2, VCX3A, KCNS2, C20orf202, ARMCX5-GPRASP2, C22orf42, DYNAP, CGB2, FIBIN, IL36R, HNF1B, C11orf16, TRADD, ARHGAP15, CYP1A1, GLOD5,
IL1RN, BLNK, ATP6V1B2, CD1D, AEBP2, RPS20, ESYT2, RPS17, CKMT2, FTSJ1, UGP2, ST13, FMR1, RPS29, H2BC18, GDF3, RPL27A, KLHL5, RPL12, MAPKAPK3, SARNP, CLDN20, DLST, EXOC3L1, MYOT,
BMP1, NBPF20, RPL29, SUFU, DRC10, TFAP2C, ORC6, GARS1, MED12, FOXJ2, EIF1, APOE, DUSP15, CPZ, IFT70A, LANCL3, NWD1, LY6G5C, TRMT1L, CD177, NTSR1, FHIP1B, TRPV4, EIF2B1, RPL37A,
CDC25A, CHIC1, NLK, BFAR, GMDS, RPL41, CCDC169, DYNC2I1, AKNAD1, ANKRD46, LNP1, AAGAB, CEP135, TECPR2, PSMD2, ATP5PF, CCDC88C, TMEM232, RPL35A, SLC17A9, ECM2, TMEFF1, MEGF10, BRD10, ATG7,
RSL24D1, FAABTP, NOMO2, KLHL28, GRB14, RPAP1, GPHA2, PRKD1, RPL21, SFXN5, GNA11, USPL1, MRPS9, C9orf78, POM121, IRX2, MAIP1, SAMD8, RPS28, ANO10, RPL23A, UBE2R2, GLUD1, RPS12, ZNF19,
RFK, GEMIN2, PEX26, ASB13, SRP72, CBX3, C17orf100, HLA-DRB1, HIPK3, VIM

Decreased expression (152):
NODAL, MADCAM1, B3GALT2, DRICH1, PSTK, LAT, CDH15, IP6K2, WIF1, RGPD5, ANKRD33, TACC3, TTLL9, MS4A12, CIROZ, ACAN, CIITA, PTGS1, VCX, HLA-DPA1, TPPP, SLX1B, CEACAM20, CD38, GGN,
FXYD2, OLIG1, NPIPB7, GPR34, GNGT2, GOLGA6L7, H4C12, SMIM47, THSD8, DNAAF19, CLDN23, C6orf118, VSTM2A, CLEC19A, PKD1L1, HES7, GIP, ZNF98, ATP13A4, ERVFRD-1, DRC5, SLITRK3, GP1BA, CHRFAM7A, RAD51AP2,
GFI1B, SCGB1A1, CXCR4, GCNT3, MYH7B, CD52, OPTC, NLRP2, PKD1, ELAVL3, UHRF1, MOB3C, EBF1, SRCAP, LYSMD1, SPATC1, LHX8, MRPS17, REXO2, OPRD1, ECH1, SEPTIN4, MITF, EHD2, COPS2,
KIAA1586, HNRNPU, CDC42SE2, TM9SF1, LHFPL4, ZNF480, SNRPD3, CDK3, GNAQ, H2AC13, PCDHA4, CATSPER4, SIGIRR, ARMC10, EID3, TMSB15C, GSPT1, SRM, MAP6D1, UPP2, CD37, DAAM2, RASA4B, HPSE, SV2B,
MARCHF10, CRYZ, BDP1, ZNF512, TAF15, HAPLN4, DPY30, NEO1, ID3, RIC1, LRP8, SPINK1, IGSF6, PYGO1, ZNF547, NCSTN, AK4, MAPRE3, STIMATE, AMPH, SETD2, ACIN1, CMC2, CCDC142, SPINDOC,
WDR88, EXTL3, RAB5C, SRRT, CKMT1B, TEX15, SLC7A5, SEPTIN6, SERP1, TRIM21, TMEM186, REXO4, BMERB1, RBM12B, GTF2H2, PDE6G, FAM3B, BLTP1, STX12, PNRC2, DDX55, PRXL2A, PNPLA6, SOX2, GLIPR1L1,
SRGAP2B, SRPK1

Set: MRPL21
mitochondrial ribosomal protein L21. Mammalian mitochondrial ribosomal proteins are encoded by nuclear genes and help in protein synthesis within the mitochondrion. Mitochondrial ribosomes (mitoribosomes) consist of a small 28S subunit and a large 39S subunit. They have an estimated 75% protein to rRNA composition compared to prokaryotic ribosomes, where this ratio is reversed. Another difference between mammalian mitoribosomes and prokaryotic ribosomes is that the latter contain a 5S rRNA. Among different species, the proteins comprising the mitoribosome differ greatly in sequence, and sometimes in biochemical properties, which prevents easy recognition by sequence homology. This gene encodes a 39S subunit protein. Multiple transcript variants encoding different isoforms were identified through sequence analysis although some may be subject to nonsense-mediated decay (NMD). [provided by RefSeq, Jul 2008] (NCBI Entrez Gene Database, 219927)
